Gene list: Cripto Shapes Endmt Diseased GSE142072 1
Species: Mus musculus
Database: Enrichr library RNAseq Automatic GEO Signatures Mouse
Study: GSE142072
Set type: genes differentially expressed between conditions of a GEO RNA-seq study

Up-regulated or higher (250):
Slc40a1, Myo1e, Cluh, Pde1b, Col3a1, Ints6l, Akr1b8, Lgalsl, Arap2, Bag3, Plk4, Dtx3, Med21, Gsr, mt-Nd6, Slc5a3, Hnrnpd, Pls3, Chpf2, Mt2, Cep135, Smco4, Tie1, Dnaja4, Spopl,
6820431F20Rik, Bex1, Mrip-ps, Myl4, Fdps, Nlgn2, Mettl25b, Phb1, Ier5l, Ccl24, Mpv17l, Col5a1, Nol3, Gdi1, Gclc, mt-Nd1, Gm15590, Slc48a1, Pcif1, Hpgd, Ccn2, Man2c1, She, Zfp974, Plekhn1,
Rdh14, Gm10108, Gm14760, Ptgfrn, Mt1, Maged1, Rpl34-ps1, Gm3724, Pdcd11, Dennd6b, Lpl, Dnajb1, Rab4b, Ccdc9, Bst1, Ninl, Spred3, mt-Nd4l, Cpsf1, Ilf3, Col4a1, Ccdc126, Hspa1l, Myh10, Cdk6,
Neil3, Lca5, Xylt2, Pigz, Blm, Pstpip1, Ddx39b, Ptpra, Ppp4r1l-ps, Cbx2, Gypc, Hdac9, Fmnl3, Nolc1, Mmp9, Fcrl1, Sf3b3, Abcc1, Hemk1, mt-Nd2, Clec4n, Map7, Trnau1ap, Snx33, St6gal1,
Hspb1, Zfp202, Ogg1, Myo10, Rasa4, Fbln2, Mdm4, Ppp1r9a, Mars1, Gm10382, Zbtb37, Crebzf, Hivep3, Hprt1, Fnta, Hsd17b7, Gar1, Hjurp, Rims3, Uspl1, Col1a1, Mtrnr2l7, mt-Nd3, Spn, Tbxas1,
Pdcd1lg2, mt-Cytb, Rrp12, Uba5, Slc35g1, Phyhd1, Pcdhgc3, Zswim8, Polr3d, Tspan3, Gm20605, Dusp22, Zkscan8, Hmgn1, Zfp532, Dock6, Srebf2, Srgap2, Arl2bp, Cd300lb, Pdlim4, mt-Nd5, Pomk, Nptn, Dhcr24,
Gnl3, Pdgfra, Atp6v0e2, Lzts2, 2510009E07Rik, Gsta3, mt-Co2, Nhp2, H2-T7, Col6a6, Msh5, Dhps, Tmem135, Cgnl1, Pogk, Ivd, Gpc1, Tubb2b, Phospho1, Nob1, Gm10941, Cirbp, Sbf1, Gm10709, Sfrp2,
Pir, Rasgrp3, Sqle, Dnaja1, Fam76b, Atp6-ps, Taf1c, Hmox1, Sparc, Phka2, mt-Co1, mt-Co3, Six1, Ddb2, Ccn1, Ercc8, Ppip5k2, Colec12, Fnbp1l, Xlr, Bhlhe41, Hspe1, Tceal8, Col1a2, Rbm26,
Hspa1b, Dst, Hsph1, Rflnb, Imp3, Cnot8, Ankrd16, Cacna1d, Mtmr11, Ednrb, Rapgef1, F7, Pkib, Hsp90aa1, Alkbh1, Snrpd1, Ube2c, Ddah2, Gcn1, Gclm, Slc16a9, Dbi, Myef2, Chlsn, Loxl3,
Ndufaf4, mt-Nd4, Marco, Hspa1a, Tagap1, Fus, Gm28661, Dnajc27, Nav2, Bnip5, Hspd1, Cmah, Acta2, Telo2, Ikbke, Abcc5, Gm29216, Mturn, Atad3a, Rpgrip1, Tmem254, Slc30a6, Etfrf1, Dip2c, Uaca

Down-regulated or lower (250):
AB124611, Abcd3, Abhd10, Abhd14b, Adgre4, Aftph, AI607873, Alas1, Anapc15, Ankrd13d, Ankrd44, Ap2m1-ps, Apc, Aph1b, Arhgap15, Arhgap10, Arhgef3, Arl13b, Ascc1, Ass1, Atf3, Atp2a1, Atp8b4, B2m, Bach2,
Bbx, BC028528, Bcl2a1a, Bcl2a1d, Calml4, Casp12, Ccl3, Ccpg1, Cd164, Cd24a, Cd276, Cd83, Celf2, Cfb, Cfdp1, Cish, Cited2, Clec7a, Cln5, Coa4, Commd9, Creld2, Cxcl9, Cyp4f18, Dbp,
Dennd1b, Derl2, Dhx40, Dnajb9, Dusp7, Dynll1, Eef1a1, Elf1, Enc1, Entpd1, Ermard, Etv6, Exoc4, Ezr, F11r, Fbxw4, Fcgr3, Fh1, Fkbp5, Fndc7, Galnt2, Gbp2, Gbp3, Gbp7, Gcnt1,
Gdap2, Gdi2, Gm10052, Gm10335, Gm11868, Gm11942, Gm12191, Gm13456, Gm13597, Gm15710, Gm20521, GM43738, Gm44911, Gm5398, Gm5869, Gm6206, Gm6548, Gm6560, Gm8116, Gm8624, Gm8741, Gng2, Gpat3, Gpr107, Gpr162,
Gpr65, Gyg1, H2-T22, H2-T24, Hcar2, Hgsnat, Hmga2, Hmgn2-ps, Hmox2, Hyal2, Hyou1, Ifi211, Ifih1, Il7r, Iqgap2, Irf2bpl, Itga9, Jmjd1c, Kcne4, Klf4, Klf6, Klra3, Lpcat2, Lpxn, Lrch4,
Lrmda, Lrr1, Lrrk1, Man2a1, Manf, Mapkapk3, Marchf1, Max, Mlh1, Mllt3, Mpi, Ms4a4a, Ms4a6b, Mtrfr, Mybpc2, Myh1, Myh4, Ncapg2, Ncor1, Nfe2l2, Nfix, Nfkbiz, Ngly1, Nlrp3, Npy,
Nr1d1, Ntpcr, Oasl1, Oaz2, P4ha1, Pacsin3, Paip2, Parp8, Pcbp4, Pde7b, Pdia4, Pdia6, Pgm2l1, Pitpnc1, Plcd1, Plekho2, Pmaip1, Ppp2r5d, Prcp, Prr5l, Tep1, Pten, Ptger4, Ptgs2, Pvalb, Pxk,
Rab9, Rapgef2, Rassf8, Rcan1, Rcbtb2, Rcsd1, Rgs1, Ripk2, Rnaset2a, Rnf187, Rnf19b, Rpl29, Rpl34, Rps2-ps10, Rsad2, Rsrc2, Samsn1, Samtor, Sash1, Sdf2l1, Serpinb6a, Sgf29, Sik3, Skp1, Gda,
Slc26a11, Slc7a7, Sp140l1, Speg, Spice1, St3gal4, Stat1, Steap3, Sting1, Suds3, Syvn1, Tent5c, Tes, Thap2, Tle3, Tlr2, Tlr7, Tmed5, Tmem131, Tmem37, Tmem50b, Tnfaip8l2, Tnfsf14, Tnfsfm13, Tnnc2,
Tpr, Trem1, Ttc7, Txndc11, Ube2r2, Usp25, Uvrag, Vamp4, Vav3, Vill, Vps13c, Washc4, Wdr48, Wdtc1, Zbtb10, Zc3h12d, Zdhhc14, Zeb2, Zfand6, Zfhx3, Zfp1009, Zfp775, Zfr, Zmat3
